# MAP2K1.MAP2K2 CPC002 HCC515 24H:BRD-K88677950-001-01-3:10

Organism: Homo sapiens
Source: KEA3, L1000FWD kinase drug targets library
Content: genes that change under drugs that target the kinase (L1000)

Genes (462):
AARS1, ABAT, ACBD3, ACOT7, ACTA2, ADAM12, ADM, AKAP12, AKR1C1, AKR1C3, ALB, ALDH18A1, ALDOC, ALPK3, ANXA5, ANXA7, AOX1, APBB2, APLP2, ARF4, ARL1, ARL4C, ARMCX3, ARMCX6, ASNS,
ASS1, ATF3, ATF4, ATP1A1, ATP6V1D, BAZ1A, BCHE, BMP2, BTBD3, C7, CADM1, CALU, CAMK2N1, CARHSP1, CARS1, CASP2, CASP7, CBS, CCDC28A, CCDC85B, CCL2, CCL4, CCL8, CCND1, CCND2,
CCNE2, CCNF, CCPG1, CCT2, CD24, CD44, CD52, CD58, CD69, CD9, CDC16, CDC25A, CDC42EP4, CDC45, CDC6, CDK2AP2, CDKN1C, CEACAM6, CEBPG, CFD, CH25H, CHI3L1, CHRDL1, CLCA2, CLEC2B,
CLIC3, CLU, CNDP2, COG5, COL15A1, COL1A1, COL2A1, COL3A1, COL5A2, COL6A2, COLEC12, COPA, COPG1, CREB3L1, CREB3L2, CRIP1, CRK, CRYAB, CRYBG1, CRYM, CTH, CTSZ, CTTN, CXADR, CXCL1,
CXCL2, CYCS, CYP3A5, CYP4B1, DAB2, DARS1, DBI, DCN, DCTN3, DDX3X, DESI2, DHDDS, DNAJB2, DNAJB9, DNAJC10, DOCK4, DTL, DUSP1, DUSP2, DUSP4, DUSP5, DUSP6, E2F2, EDF1, EFHD2,
EGR1, EGR3, EIF4EBP1, ELANE, EMP2, ENC1, ENOSF1, EPHB2, EPRS1, ETS2, ETV1, ETV5, EXOSC4, F12, F13A1, F3, FABP4, FAM114A1, FANCI, FARP1, FBN1, FEN1, FERMT1, FGFR3, FGFR4,
FGG, FKBP11, FNDC3B, FOSL1, FTSJ1, FUS, FZD5, FZD7, GABRE, GAL, GALNT3, GARS1, GAS1, GBP1, GBP2, GCH1, GCLM, GDPD5, GEM, GFPT1, GINS1, GLIPR1, GLT8D1, GMPR, GOLGA2,
GOLGB1, GOLT1B, GORASP2, GPNMB, GPX1, GPX3, GREM1, GRWD1, GSTA4, GSTP1, GULP1, GZMA, GZMK, H1-2, H2AX, H2AZ2, H2BC5, HBS1L, HDAC6, HDLBP, HERC5, HERPUD1, HEXIM1, HMGA1, HNMT,
HNRNPM, HP, HPRT1, HSD17B6, HSPA13, HSPB8, IARS1, ICAM2, IDO1, IER3, IFI16, IFI44L, IFRD1, IFT20, IFT57, IGFBP2, IGHM, IL13RA2, INPP5F, IQCK, ISLR, ITGB4, ITM2C, KDELR2, KDELR3,
KIF14, KIF1A, KLHDC10, KPNA2, KRT15, LAMP3, LAP3, LAPTM4B, LGR4, LIG1, LOX, LPAR6, LRIG1, LY6E, LYPD1, LYST, MAFF, MAGEA3, MAGEA6, MAGED1, MAGED2, MAN1C1, MAOA, MAP4K4, MARCKSL1,
MBNL2, MCL1, MCM3, MCM4, MCM5, MCOLN1, MED8, MEIS1, MET, MFAP5, MLLT3, MMD, MME, MMP10, MRE11, MRPL18, MYBL2, MYC, MYH11, N4BP2L2, NAA35, NANS, NASP, NDRG4, NELL2,
NEMP1, NETO2, NFE2L1, NFIB, NME7, NOP56, NOTCH3, NPAS2, NPRL2, NPTX1, NPTX2, NPTXR, NPY, NPY1R, NQO1, NR2F1, NUDT4, NUP107, OLFM1, P4HB, PCDH7, PCK2, PCLAF, PCNA, PDE4B,
PDGFRL, PDZD2, PHLDA1, PIEZO2, PKP4, PLAAT4, PLAU, PMS2P1, PNN, POLE2, POMZP3, PPIC, PRC1, PRKAR2B, PRKCB, PRNP, PRR7, PRRC1, PRSS8, PSAT1, PSEN1, PTGER2, PTGER4, PTN, PYCR1,
RAB13, RAB25, RAD54B, RANBP1, RBKS, RBM34, RBM38, RFC5, RGS1, RGS2, RGS5, RHOBTB3, RHOQ, RIOK3, RIOX2, RNF167, RPS21, RPS6KA2, RRAS2, RRM2, RRP12, RUBCNL, RUNX3, S100A10, S100A8,
S100P, SAR1B, SARS1, SCML1, SDC2, SEC13, SEC14L1, SEC16A, SEC22B, SEC24D, SEC31A, SEC61B, SEL1L, SERP1, SERPINA3, SERPINB5, SERPINE2, SGK1, SLC20A1, SLC22A4, SLC2A10, SLC35A3, SLC37A4, SLC39A8, SLC5A3,
SLC6A8, SLC7A1, SLC7A11, SLC7A8, SLCO4A1, SLPI, SORL1, SOX4, SOX9, SPARC, SPINK1, SPINT1, SPON1, SPRED2, SPRY2, SPRY4, SRP54, SRPRB, SSR3, ST6GALNAC2, STAP1, STC1, STK17A, STK26, STT3A,
STX7, STXBP2, SULF1, SULT1A1, SULT1A2, SUV39H1, SYNGR1, SYT1, TARS1, TBC1D8, TBC1D8B, TBL2, TCF4, TFAP2B, TFAP2C, TFG, TGFB1, TGFBR2, THBD, THBS2, TIAM1, TK1, TM4SF1, TM9SF2, TMEM14A,
TMEM158, TMEM214, TMEM39A, TMEM45A, TMEM51, TMEM97, TNC, TNS3, TOP2A, TOR1AIP1, TOX3, TP53, TRIB2, TSC22D3, TSPAN4, TSPAN8, TXNDC15, TXNIP, TXNRD1, TYMS, UBE2N, UBE3B, UCHL1, UFL1, UFM1,
UGDH, USP7, VRK2, WEE1, WIPI1, WT1, WWTR1, XBP1, XPNPEP1, YARS1, YIF1A, ZWINT
